Gene set: CPC004 VCAP 6H-amperozide-10.0
Species: Homo sapiens
Database: Enrichr library LINCS L1000 Chem Pert
Set type: genes differentially expressed after treatment with a drug or compound
Resource: https://clue.io/

Up-regulated or higher (22):
- ABHD2 (abhydrolase domain containing 2, acylglycerol lipase)
- ALDH3A2 (aldehyde dehydrogenase 3 family member A2)
- APMAP (adipocyte plasma membrane associated protein)
- ATP6V1E1 (ATPase H+ transporting V1 subunit E1)
- BATF (basic leucine zipper ATF-like transcription factor)
- CALU (calumenin)
- CASP1 (caspase 1)
- CD3E (CD3 epsilon subunit of T-cell receptor complex)
- CHRNA3 (cholinergic receptor nicotinic alpha 3 subunit)
- CTBP2 (C-terminal binding protein 2)
- DSG2 (desmoglein 2)
- HAVCR1 (hepatitis A virus cellular receptor 1)
- ITGB4 (integrin subunit beta 4)
- NOTCH1 (notch receptor 1)
- NOX4 (NADPH oxidase 4)
- NQO2 (N-ribosyldihydronicotinamide:quinone dehydrogenase 2)
- NRG1 (neuregulin 1)
- PRDX6 (peroxiredoxin 6)
- PTPRC (protein tyrosine phosphatase receptor type C)
- PTPRJ (protein tyrosine phosphatase receptor type J)
- TAF7L (TATA-box binding protein associated factor 7 like)
- TCFL5 (transcription factor like 5)

Down-regulated or lower (11):
RECK ARHGAP25 HESX1 ITGB1BP1 ITGA2B AKR1C1 MAN2B1 GRID2 PSMB10 AQP1 TMEM97
